Organism: Mus musculus
Source: KnockTF
Method: differential expression after knockdown or knockout of a transcription factor or cofactor; direction is not given

Most changed genes, in the source's order (200):
Lox, Tmem98, Crabp1, Glod5, Crlf1, Adh7, Htr2a, Tagln, Dmp1, Gjb2, Enpp1, Bhlhb9, Cdkn2a, Xlr, Slc14a1, Gm5150, Cdh11, Casp1, Ifi44, Ldhb, Gbp10, Tfpi, Fos, Thbs1, Cyp1b1,
Klf6, Cxcl9, Btg3, Gpc4, Ccl12, Aspn, Cx3cr1, Fcer1g, Nt5dc2, Coxfa4l3, Clec4a3, Itga3, Fez1, Serping1, Hspa1a, Upp1, Ahr, Gdpd1, Cd36, Adam8, Dhx40, Gpr171, Acp5, Sema3c, Igtp,
Il1r1, Gstm5, Cd24a, Cnn2, 3110039M20Rik, Mpeg1, Gas1, Cdc42ep3, Sele, Grb10, Aif1l, F830016B08Rik, Ms4a6b, Gbp3, Dusp1, Cap2, Amotl2, Ly6c2, Itgbl1, Fnbp1l, Mab21l2, Ms4a4c, Cybb, Rin2, Vcan,
Cfb, Nqo1, Ms4a6c, Sgce, Srgn, Ptn, Ctbs, Baiap2l1, Enpp4, Sp100, Mfsd6, Hspa1b, Bcl6b, Cxcl13, Btc, Bcl2a1c, Blnk, Grik2, Mmp13, Rarres1, Npr3, Plek, Cyb561, Cd53, Abi3,
Nr4a1, Col5a2, Ptprk, Slco2a1, Cd3e, Hs6st2, Hoxc10, Col1a1, Ccdc80, Ly6c1, Entpd1, Selp, Mcm3, Cd274, Lyn, Thsd7a, Ddah1, Gatm, Arl6ip1, Oas1g, Itgam, Psmc3ip, Palld, Mcpt4, Fhl1,
AW112010, Ddah2, Msr1, Hells, Rpa1, Gch1, Peg10, Galnt13, Sox4, Rbp1, Fam98a, Col10a1, Armcx1, Fcgr3, Prkca, Tlr3, Nes, Ccl8, Ankrd1, Sell, Cxcl16, Ramp3, Kctd5, Clca1, Gulp1,
Fst, Krt20, Pmaip1, Ergic1, Capn5, Uchl1, Acta2, Prex2, Gzma, Iigp1, Ddx60, Fcgr1, Cdc42ep1, Slamf9, Cflar, Icam1, Loxl2, Bst2, Dlk1, Nsd1, Polr1e, Gpr176, Jam3, Hbb-b1, Fam167a,
Cd52, Tuft1, Pde8b, Lsm4, Gadd45g, Arg1, Irf7, Ifi47, Rom1, Ttyh2, Mmgt1, Foxa1, Ca6, Prss23, Myh10, Ly86, Mbnl3, Irgm2, Vwa5a, Zbtb10, Ern1, Ccr5, Tbc1d17, Pak3, Kdelr3

Perturbed factor: Cebpb (DataSet_11_022)
